Organism: Homo sapiens
Source: Enrichr library LINCS L1000 Chem Pert
Set type: genes differentially expressed after treatment with a drug or compound
Resource: https://clue.io/

Up-regulated or higher (22):
EGR1, VNN1, RPS4Y1, PLAT, SLC26A2, SOD2, H1-2, SOX11, WASHC4, IFITM1, ATF3, SDC2, PLIN2, ITM2A, SCPEP1, CCL4, NPTX2, IDH2, LGMN, H2BC12, CP, TUBA1A

Down-regulated or lower (27):
TM4SF1, TJP2, F5, SLC5A6, ALCAM, NRIP1, CDC25A, DKK1, HMOX1, CCL19, AQP1, HBB, FOSL1, GNAI1, CYP1B1, FHL2, TACSTD2, EPCAM, NPTX1, MALL, CD55, TIMM9, KRT19, MICAL2, XPO7,
RAB25, PIGB

Gene set: LJP005 BT20 3H-TG-101348-1.11
